Gene set: CRCGN015_HEPG2_48H:B21
Species: Homo sapiens
Database: Harmonizome dataset Carcinogenome Chemical Perturbation Carcinogenicity Signatures
Description: dibenz(a,h)anthracene 10.95 um perturbation at 48 h in HEPG2 (Carcinogenome)
Set type: small molecule perturbation
Association: gene-small molecule perturbation associations by differential expression of gene following small molecule perturbation
Measurement: gene expression by L1000 assay

Increased expression (566):
CDPF1, INPP1, CEMIP2, POLD4, FHL2, DRAP1, FOSL1, FSTL3, TP53I3, NUDT9, BLCAP, ABHD4, ITPKC, MICALL1, SERPINE1, CCDC86, MAPK13, RELB, H2BC21, SQOR, MVP, CYTH1, GNAI1, IL4R, TUBB6,
VAT1, ZNF274, HECTD3, REXO2, TFE3, RALB, GSDME, CD151, LAMB3, MAP7D1, TNFRSF12A, PHLDA3, IER3, DUSP6, PRKCD, TNFRSF1A, APBA3, BATF, RAP1GAP, DDB2, EPS8L2, TXNRD1, FDXR, SQSTM1, TWF2,
LIF, ATP6V0E1, RABAC1, PINK1, GIPC1, IL32, LOC122526780, TIPARP, LRP10, CCDC90B, RALGDS, TRIB1, SERPINB6, GRB10, PLK3, MARK4, NPTN, LMNA, AEN, IP6K2, SPATA20, FAM50A, PFN2, STUB1, LTBR,
ARAP1, H2AC19, ZMAT3, CLTB, ARID5A, ACOT9, STAT6, RTF2, ITGAV, SLC75A1, BECN1, FURIN, ACADVL, PPARG, CIC, DHRS7, FAT1, IFI35, TIMP2, MICAL1, WASHC3, MIDEAS, BLVRA, TBX3, CALCOCO1,
NADSYN1, SMTN, SPSB1, FAH, CDC50A, NECAP2, INPPL1, SYNGR3, JUN, PSMD2, S100A3, FASN, TRIP10, PPME1, SCRN1, TNFRSF21, HGS, RHOC, NIT1, MAPKBP1, DUSP14, WSB2, GDI1, HSPB8, SLC2A1,
CDR2L, CHN1, BTG2, TNFRSF10B, WDR13, CDA, ZFP36, FHIP2B, STAMBP, HEBP1, NECTIN2, UBL5, RIC8A, P4HA2, CCDC92, H2AC6, CAPRIN2, SIRT2, ABI1, EPHA2, KDM3A, ABCG1, LRPAP1, PNPLA6, EXOC1,
POMGNT1, TUBG2, SKIC2, TFF2, DCTN1, HSPB1, HABP4, ACOX3, HDAC7, PORCN, TSG101, TMEM131, KDM6B, SFXN3, PIAS3, CHIC2, ATG4A, ABCC1, ORMDL2, OPTN, GCNT3, PLSCR3, TERF2IP, LGALS3BP, UBAP1,
RABGEF1, DRAM1, LAMTOR2, LOC124908558, ULK1, ARL6IP5, ZNF79, USP6, PSMB5, ZNF226, AMPD2, HSD17B14, UPK1B, KIFC3, MOSPD1, GTF3C1, RRAGC, CDS2, SMAD3, PITPNM1, UBE2A, TRIM16, CDK2AP1, ERCC1, DAD1,
FOSB, KEAP1, HSD17B11, GMIP, TIGAR, DYNLL1, PI4KB, BAZ1A, IL2RA, ASCC3, EIF4G3, TSKU, RNF103, CYFIP1, ANGPTL4, MXRA7, FXR2, MYH9, CASK, LINC02762, CLEC16A, CGB8, KIAA0319L, PLEC, PDCD6IP,
PHLDA2, ARID4B, FOSL2, LAMC2, EGLN2, ATP11B, CH25H, ZNF574, APOA4, SOCS2, STX1A, PDGFC, SMAD7, ANXA8L1, YPEL5, EIF6, MAP1LC3B, PLEKHM2, SDC4, ELOVL1, UBE2Q1, UBXN6, TNIP2, ALDH3A1, TOMM34,
ARHGEF17, ITGA5, FBRS, CPSF4, CDC34, MMP24-AS1-EDEM2, CYP11B2, KCTD9, UQCR11, DOCK1, ARFGAP1, KIF3C, UBE2M, TRAFD1, RAB11FIP5, MGAT4B, COL7A1, TLR4, RRAS, NPPA, APOBEC3C, MTX1, ETNK1, COQ10B, WDR44,
ZNF432, SLC25A24, PFKP, SUPT5H, ID1, TMEM43, BBC3, HADHB, ID2, SRC, ATF3, NCSTN, WDR1, RIPOR1, CAPZA1, SLC25A28, PLA2G15, TNFSF12, ITPA, TMEM59, CTF1, TRPC4AP, PRDX1, MINK1, PLIN3,
EIF2B2, PIWIL2, SHC2, KCTD17, DNM2, NTAN1, MAN2B2, KRT17, JPT1, FLNB, TMEM9B, TRIP12, TMEM50A, MUL1, TPST1, DNAJB2, MINDY1, HCFC1R1, KIZ, GPC1, RIN1, MAP3K14, ITFG1, SIRT7, AUP1,
HMOX2, RNF19B, STXBP2, CDIP1, APH1B, TSC22D4, MED15, PSMC5, CD59, MAGED2, YIPF3, TRADD, P3H3, EML3, CYTH2, HLA-A, PROCR, SH3GLB1, RAB9A, ETFB, SRPX, PCDHGA5, ROM1, DYNC1I2, OSGIN1,
KRT6A, PSMD13, NISCH, VILL, GAK, BCL3, MTCL1, AMZ2, ADGRE5, TRIP4, TM4SF1, S100A11, BCL10, AIM2, SOX4, HSPA4L, SERTAD3, GRINA, DNAJB1, CSK, VPS9D1, SPRR1B, UBA1, AKR1C3, VEGFC,
RNF111, HARS1, KIFAP3, PHKB, TM2D1, BMP1, SH3BGRL3, GNB2, MPDU1, ARHGAP12, GADD45B, SLC67A1, DMTN, SLC2A6, COCH, HTRA2, PHC2, FOXO1, SNAPC2, ARAP2, TRAK1, IFI27, BRMS1L, ACTN4, CHPF2,
RABEP2, ACTR10, NCF2, FLVCR2, FNDC4, WIPF2, BAAT, RAB22A, CAVIN1, CIAO2B, TBC1D3G, UBQLN2, MDM2, YBX3, PRSS2, FTSJ3, TYK2, BDH1, FILIP1L, COL17A1, SIPA1, JMJD1C, BBS1, CDC42BPB, TNFAIP8,
PIGG, CRADD, NECAB3, TNFSF9, IVL, TMSB10, ARHGEF2, SH3GL1, PFDN1, BABAM2, YEATS2, APOL2, STX18, ZYX, INPP5E, DSG3, RHCG, MACF1, RANGRF, RUVBL1, KDM5C, STX12, RTL8C, PBXIP1, STN1,
CARD10, COX8A, PLEK2, ABTB2, LRRC42, RPS27L, BHLHE40, AADAC, LY6D, HTATIP2, DNMBP, HLA-C, COL4A5, TNIP1, LAMA5, ANKLE2, TMUB2, CYP1A1, FAM174C, IER5, PPP1R13L, BMP4, NXF3, ZNF133, SLC50A1,
TLE5, ANXA3, CASC3, FOXO4, P3H1, EREG, ARPC3, CCL18, TNS2, RHBDF2, DOK4, RAB11A, NSUN3, ANXA4, TM4SF20, SCPEP1, PXDC1, PARP12, CRYZ, MBD1, INO80B, TMBIM1, TOM1, CORO7-PAM16, TCF15,
BDKRB2, SMG5, TBK1, STAP2, RING1, GABARAPL1, ZBED5, EIF2B4, MAP3K6, ELF4, DCTD, CAPNS1, CXCL13, SHC1, TNK1, YJU2B, LYPLA2, ABCC3, RSU1, IRF3, LOC128966597, TRAPPC12, ATP13A2, FBXL12, WBP1L,
SLC9A1, H2BC5, MCCC1, CLCA2, AHCYL1, PCBP4, RGL2, PPL, AKR1C1, PPP2R1A, CTSL, CAMTA2, EOLA1, HOPX, MRPL33, CNPY4, DLGAP4, NOX5, PPP1R15A, PMAIP1, PSEN1, GBP2, LAD1, EGFR, EPS8L3,
SPRR1A, CSRNP2, EMC7, GSTT2B, CABYR, EIF2B5, IL22RA1, MLYCD, STK25, SRP14, VASP, XPC, PARP3, UGT1A10, IFT25, ENTREP3

Decreased expression (1000):
MCM3, CCNA2, OIP5, PECR, APOH, AURKB, DSCC1, LBR, APOA2, CXADR, BIRC5, KIF15, MSH2, AUNIP, FEN1, CCNB1, NCAPG2, NUP85, RFC4, RFC3, SPC25, TRMT5, DEPDC1, TMEM97, MIS18A,
KIF4A, FANCC, HAT1, LMNB1, PLK1, MTERF3, ATAD2, NDC80, KLHDC2, CDT1, CENPQ, FBF1, TAF5, BRCA1, SHMT1, H2AZ2, MAD2L1, CCNB2, VAV3, DLGAP5, HADH, UBE2C, CDK1, CDC23, MCM10,
HMGB2, HACD3, DHFR, GINS1, CDC6, ERCC6L, NEK2, NUSAP1, ASF1B, WDR76, HMGN2, FANCI, ELOVL6, EZH2, IL17RB, ASPM, BORA, KIF11, EXO1, TF, KIF18B, USP1, PARPBP, MCM7, ARHGAP11A,
KIFC1, TTK, CDC45, CDC20, C3, CHAF1B, MSH6, PLK4, CDC25C, MCM6, HMGCS1, VRK1, NAE1, CENPE, SKA1, LRPPRC, LDHD, SRBD1, CASP8AP2, ENOPH1, PROM1, ALDH8A1, CDC7, LSM6, TMA16,
GDPD5, CEBPA, CENPS-CORT, KIF20A, LSM5, FBXO5, UXT, MCM4, SDF2L1, GINS2, PYCR1, SLC25A13, WDHD1, TOP2A, DUS4L, TMPO, TRIP13, UCHL5, THEM6, SMC3, NEIL3, TK1, CDCA8, PTGES3, HMMR,
TOPBP1, RFC2, HMGA2, PRC1, HPRT1, TDP1, GGCT, FIRRM, UNG, TBC1D31, HSPA9, FBL, HIRA, DBF4, C5, PGM1, PSRC1, RPUSD2, CHAF1A, EBAG9, CEP57, IDH2, GINS3, RMI1, MKI67,
MTHFD1, KIF22, RAD51, CDC25A, PBK, KLHL26, TIMELESS, ORC5, DTL, SNRPA, FAIM, NUP93, NFYB, ZWINT, NCAPH, FOXM1, EXOSC9, EHHADH, EXOSC8, MNS1, CDK4, MTFR1, SUV39H2, ASGR1, NUP155,
STIL, CENPI, HSPD1, CELSR2, PAH, SGPP2, KIF18A, MCM5, CDK2, PRIM1, GPHN, CCNF, NUP107, LIAS, KIF14, PLG, PUS7, PIMREG, FRAT2, ADH6, CCT6B, DHX35, SSX2IP, CPB2, GALP,
ANP32B, ASRGL1, CDCA3, GCAT, CYP4A11, RFXAP, ZFAND1, MYC, NUDT1, ZBTB14, THNSL1, MTHFD2, CCT8, BUB1B, ABI3BP, RRM1, NIF3L1, SLC17A2, NASP, SEC63, CENPA, FTCD, PCCB, G3BP1, TXLNG,
S100B, E2F8, SHMT2, RACGAP1, CEP192, ZMYM1, PSAT1, NUDT21, NUP205, HJURP, UPB1, RAD54B, NDC1, RAD21, NTAQ1, EPCIP, AMOT, SPAG5, CBFA2T3, BUB1, HAO2, POLE3, ACSM5, LSM4, TMEM209,
NANS, DCLRE1B, CP, ACSM2A, C8A, DUT, PSMG1, NUS1, ADH1A, EIF3J, SLC6A1, CDCA4, RRM2, CBX3, NEMP1, SCRG1, ATP1B2, KIF23, TAF9B, MMP15, SLC2A2, INCENP, RCC1, THOC1, SFXN1,
SLC39A7, HPR, CSE1L, CEBPG, TMEM267, EVI2B, SERPINA4, KNG1, RIDA, NPY1R, SLC37A4, ZNF552, TPX2, NREP, CLN6, SERPINF2, TAF4B, MATR3, RAB26, SLC11A2, HERPUD1, POLD3, CENPU, FANCG, CERS1,
NUDT15, COQ7, GLDC, FAF1, GPLD1, BAG4, AFM, S100P, TLR5, TIPIN, SLC44A1, PFKFB1, RFWD3, AGGF1, GBA3, SUZ12, DDX1, LTF, MAT1A, SLCO4C1, PM20D1, HMGCR, NHLRC2, BRINP3, SLC29A2,
EIF3E, ORC3, MOCS2, NCAPD3, ASS1, BLM, IREB2, NUP54, PAICS, FDFT1, PKLR, HELLS, POLA2, CD300A, GTPBP3, CEBPZ, UNC5C, ANGPTL8, RGS7, ZWILCH, SERPINA7, RPA3, DAO, TCERG1, HOXB9,
CFHR2, MIMS2, HMGN1, FZD7, F9, C4BPA, MUC16, RBL1, POLD2, POLR1F, DONSON, FGF1, KCTD3, NUDT3, SOAT2, POLK, TEDC2, CDO1, AKR1D1, CENPF, PGRMC1, SYNE2, CRLF3, SIRT5, OTC,
RBBP8, ABHD10, RNF138, BHMT, GJB1, OXR1, H2AX, GYG2, STMN1, CCDC15, CAMK4, LARP1, MTNAP1, SQLE, CDC5L, ADGRE3, ITGA8, EDIL3, DEPTOR, TMEM177, GPT, PPT1, SRPRA, LIPC, NCAPD2,
EIF2AK1, SEH1L, E2F1, PRDM10, APOF, IMPACT, GYS2, NSMCE4A, NME5, PTMA, HMBS, ITGB3BP, THAP11, ST3GAL6, L1TD1, CLIC4, OSGEPL1, MUC5B, KRT85, OARD1, PYCR3, DHTKD1, RNF130, HTATSF1, LSM2,
ALG5, ABCE1, GPR65, GDAP1, SF3A3, GLUL, IL13RA1, ARSL, POU4F2, NPL, MPHOSPH9, NLRP4, PPIH, MYEF2, ALDH7A1, ZNF286A, CDC40, SUV39H1, NOL9, AGXT, PRIM2, SETD6, URB2, LPAR4, CYP51A1,
PRPF4, QSER1, KL, MRPS27, TCTN1, RDH16, ERI2, DEK, EIF2S3, PDSS1, BCL7A, TBL1XR1, GPR176, TBCC, SNRNP40, IARS2, SAXO6, MTRR, CFI, TOMM20, NSD1, U2SURP, SIDT1, XPOT, DEFA3,
SMC4, TMEM243, SEPHS1, UBE2D4, ELSPBP1, DHODH, GFOD1, TTPA, SLC30A10, HYDIN, CYP7A1, NUP37, SULF1, DET1, MANEA, ATXN7L3B, SRP9, DDX56, NHEJ1, CENPN, CNOT8, LSM8, USP2, SLC22A7, NCBP1,
HAUS3, QARS1, LGI1, TMEM183A, POP7, ANKRD44, ISOC1, RNF139, ITIH3, MBL2, ZNF287, POLA1, EPHX2, NOX1, RET, RNASE4, SLC25A38, MAT2A, CHEK1, TYROBP, PHGDH, MTPAP, PTH1R, DELE1, EPRS1,
DNTT, GPR37, REXO5, CATSPERB, FGA, MATCAP2, NDUFAF7, SIVA1, THG1L, TIMM8A, SERPINA6, NSD2, TADA2A, HMGB1, LYPLA1-TCEA1, PRMT7, KCTD20, ZNF16, CTDSP2, POLE2, SCG3, ZXDC, PAXIP1, SUSD4, EML4,
USP39, KAZN, XPO1, CXCL12, AK4, ATAD5, LPA, HGH1, ZBTB24, GPR19, LIN9, ADAM7, DNMT3L, LRP2, SLC10A1, ALG6, PON1, DARS2, MGAM, FRMD4A, POLR1G, B4GALT6, ASGR2, UBA2, DPYS,
MDC1, GFI1B, DFFB, PDZD8, ANKRD49, COQ3, C2CD5, UGT2B10, TEX30, PPP6C, ZNF273, NR2F6, ELP4, CNPY3-GNMT, XRCC3, SRR, PDIA3, CTNND2, SLC31A1, PLXDC2, SERPIND1, RPIA, RAPGEF5, GAP43, TLX3,
LSM3, NCOA3, ADGRL1, SRSF3, FANCE, BBS10, CTCF, PLA2G12A, GAR1, SMAD5, ANAPC1, TBC1D30, MDH2, MCMBP, LOC102724560, F13B, CLDN14, RBMX, RAB33B, CYP2C19, PPP1R1A, FRAT1, OXCT1, CYP2E1, EDDM3A,
BCLAF1, REPIN1, SCD, NMD3, OLFM1, DNAJC3, ERMAP, UBAC1, ADI1, NUP62, C8B, SNTG1, ABCD3, SLC25A10, SYNCRIP, GLCE, APOM, MIS12, RIOX1, OPCML, SCCPDH, NUP43, SLC7A2, NUCKS1, DCAF16,
RAD51D, GABRA2, CANX, COX7A2L, ALDH1B1, KCNK2, EXPH5, LIME1, CSPG4, EPB41L5, TYW2, DSN1, BCCIP, AQP5, EIF4EBP2, VASH2, TLX2, HAMP, BIN2, RAD51AP1, CHRNA5, HAUS6, TFDP1, GCSH, RCAN3,
CEP72, SLC25A32, PTDSS1, ITGB8, LECT2, BAG5, ERBB3, RANBP1, TRAT1, MAP4K4, COL9A1, ASDURF, MNDA, MTMR12, MAPK10, KRT35, TFAM, TFRC, DGKH, CCDC177, LOC124905743, POT1, SRRM1, ORM2, THAP9,
GDF9, ITM2C, OLR1, GCGR, ARHGAP19, GRID2, SLC12A3, SLC9A2, DPH5, PUDP, ANKRD46, NCAM2, P2RY13, TAF1A, BET1, DKC1, NUP62CL, ARTN, SARDH, XPO4, BARD1, POLE, RHOT1, GNE, PMP2,
PDF, LOC124906741, TRMT9B, PDS5B, ELAC1, MDN1, SERPINC1, EXOSC2, RHOBTB3, RRP15, PIK3C2G, SRPK1, SRD5A3, CFHR5, SLC33A1, NID2, FKBP5, CD1E, PSIP1, MAGIX, SMIM8, ACTR3B, LZTFL1, PDE3B, CITED1,
SPATA6, ART3, SLC16A10, PBLD, KCNN1, HTD2, EDDM3B, DCT, EPB41L2, RARRES1, ELAVL4, METTL4, SLC17A3, RBM12B, ADAMTSL3, NRTN, RAD54L, BCKDHB, MUC4, TP53, EIF4B, ZBTB39, BRD7, SSRP1, RGS1,
GPR85, SLC12A1, CBX5, FXN, ANGPTL3, NEK4, ZDHHC4, METTL2A, MRPL16, GFRA1, TAF6L, TMOD2, MAK16, THAP7, EI24, TROAP, KIAA0513, LYZ, PKP4, ANAPC15, HNRNPD, NPM3, FHL5, HCAR3, POLR3G,
CCL16, LRIG3, RSPH14, ITIH4, POLR1E, BBOX1, ANAPC10, INHBC, DCK, PNPLA3, DHCR7, MIS18BP1, HEY2, PIERCE1, EIF3H, METTL13, MYO10, RIT2, ST7L, CES3, TEAD4, PURA, CSPG5, NANOG, ICMT,
PSMC2, SUPT16H, CHI3L1, HSD17B6, HS6ST1, GABPA, PEX11A, PDIA6, FANCA, SRP72, SULT1E1, CDH6, SHQ1, ALAD, LRRTM4, HNRNPAB, RARS1, EXT1, NOL11, LTB, AZIN1, MYZAP, SCTR, DLAT, FZD4,
LOC124905557, MTF2, PSMD6, SCN1A, KCNK10, CTNNA3, ATIC, PABPC4, RINT1, WBP11, IFITM3, HAO1, ALDOC, UNC5B, IL18RAP, PPP2R1B, DCLRE1A, RMND1, ECT2, FANCF, DNA2, CHEK2, TM9SF3, PLPBP, IFT56,
MYRIP, ENOX1, SERPINA3, ONECUT1, DPAGT1, POLR1A, ZNF573, PRKAR2B, SLC1A4, AIFM1, ZBTB3, GPN3, FABP7, IFITM1, SERPINA10, F7, FUBP1, IFIT1, SLC5A6, IFNAR1, PTEN, ENTPD5, UQCRC2, CBLL1, S100A1,
DHX9, AMBP, SATB2, ZNF816, MAB21L1, COL1A2, CCNC, HAUS7, ZBTB10, PSMA3, ESRRG, RIMS1, YEATS4, IPO5, NOLC1, SLC17A1, EPHA4, SORL1, GCHFR, BRS3, AAAS, RNASEH2B, CHAD, NCKIPSD, MSH5,
XPNPEP3, HSPA5, DCP2, LLGL2, CHAMP1, TGFBR1, AGMAT, SLC25A40, ZNF696, SKI, NUDT13, CEP55, WDR5B, PROSER1, PDE5A, LOC102723996, ZNF124, MYLK, SLC27A2, ABCG5, ITGA1, ENPEP, RBPJL, SIKE1, UBASH3A,
CRIPTO3, DPP6, MRPL44, PRMT3, SLC13A1, LHX2, TUBD1, GUSB, PCSK1, LIPT1, CHRNA3, RPE65, SNRPF, JAKMIP2, EMC9, CLMN, AIMP1, MIURF, ASH2L, RAB20, KNTC1, CABP5, SOX5, CD53, ZNF778,
STIMATE, PFAS, SIPA1L1, DERL1, MC5R, CD244, ALDH4A1, GATAD2A, AVPR1B, IARS1, KAT8, FUT4, CEP63, ENY2, SCGB2A1, CCNE2, MAP3K13, YKT6, EEF1E1, FCN1, FABP1, ANKHD1, GMPS, LARP7, FASTKD4
